Gene list: CPC018 NPC 24H-bufalin-10.0
Species: Homo sapiens
Database: Enrichr library LINCS L1000 Chem Pert
Set type: genes differentially expressed after treatment with a drug or compound
Resource: https://clue.io/

Up-regulated or higher (98):
- ABCA5 (ATP binding cassette subfamily A member 5)
- ABHD4 (abhydrolase domain containing 4, N-acyl phospholipase B)
- ADCYAP1 (adenylate cyclase activating polypeptide 1)
- ADRA2A (adrenoceptor alpha 2A)
- ADRA2B (adrenoceptor alpha 2B)
- ALDH1L1 (aldehyde dehydrogenase 1 family member L1)
- ALMS1 (ALMS1 centrosome and basal body associated protein)
- ANKRD10 (ankyrin repeat domain 10)
- ANKRD12 (ankyrin repeat domain 12)
- AOC2 (amine oxidase copper containing 2)
- AOX1 (aldehyde oxidase 1)
- APIP (APAF1 interacting protein)
- APOOL (apolipoprotein O like)
- ASPN (asporin)
- ATOSB (atos homolog B)
- ATP2A3 (ATPase sarcoplasmic/endoplasmic reticulum Ca2+ transporting 3)
- ATP2B1 (ATPase plasma membrane Ca2+ transporting 1)
- BAHCC1 (BAH domain and coiled-coil containing 1)
- BRAP (BRCA1 associated protein)
- BTN3A3 (butyrophilin subfamily 3 member A3)
- CA5BP1 (carbonic anhydrase 5B pseudogene 1)
- CCDC51 (coiled-coil domain containing 51)
- CCKAR (cholecystokinin A receptor)
- CCL25 (C-C motif chemokine ligand 25)
- CCR3 (C-C motif chemokine receptor 3)
- CD84 (CD84 molecule)
- CDADC1 (cytidine and dCMP deaminase domain containing 1)
- CDC5L (cell division cycle 5 like)
- CDX1 (caudal type homeobox 1)
- CFH (complement factor H)
- CLCNKB (chloride voltage-gated channel Kb)
- CLN5 (CLN5 lysosomal BMP synthase)
- COL1A2 (collagen type I alpha 2 chain)
- COQ8A (coenzyme Q8A)
- CPED1 (cadherin like and PC-esterase domain containing 1)
- CRABP1 (cellular retinoic acid binding protein 1)
- CRAT (carnitine O-acetyltransferase)
- CTBP2 (C-terminal binding protein 2)
- CTRB2 (chymotrypsinogen B2)
- CTTN (cortactin)
- CYP46A1 (cytochrome P450 family 46 subfamily A member 1)
- DCTD (dCMP deaminase)
- DDX31 (DEAD-box helicase 31)
- DLEC1 (DLEC1 cilia and flagella associated protein)
- DPEP1 (dipeptidase 1)
- DPM2 (dolichyl-phosphate mannosyltransferase subunit 2, regulatory)
- EDEM3 (ER degradation enhancing alpha-mannosidase like protein 3)
- ERAP1 (endoplasmic reticulum aminopeptidase 1)
- ESR1 (estrogen receptor 1)
- ETF1 (eukaryotic translation termination factor 1)
- F3 (coagulation factor III, tissue factor)
- FKBP1A (FKBP prolyl isomerase 1A)
- FOXF1 (forkhead box F1)
- FZD1 (frizzled class receptor 1)
- GNAT1 (G protein subunit alpha transducin 1)
- GNL3L (G protein nucleolar 3 like)
- HAUS5 (HAUS augmin like complex subunit 5)
- ITGA2B (integrin subunit alpha 2b)
- ITGA8 (integrin subunit alpha 8)
- ITPKA (inositol-trisphosphate 3-kinase A)
- KBTBD2 (kelch repeat and BTB domain containing 2)
- KCNK15 (potassium two pore domain channel subfamily K member 15)
- KCNMA1 (potassium calcium-activated channel subfamily M alpha 1)
- KRT5 (keratin 5)
- LGI1 (leucine rich glioma inactivated 1)
- LMO4 (LIM domain only 4)
- LOXL2 (lysyl oxidase like 2)
- MATR3 (matrin 3)
- MTCL1 (microtubule crosslinking factor 1)
- NFX1 (nuclear transcription factor, X-box binding 1)
- NPHS1 (NPHS1 adhesion molecule, nephrin)
- NPR1 (natriuretic peptide receptor 1)
- NPRL3 (NPR3 like, GATOR1 complex subunit)
- NR0B1 (nuclear receptor subfamily 0 group B member 1)
- NR0B2 (nuclear receptor subfamily 0 group B member 2)
- NRG1 (neuregulin 1)
- NTRK2 (neurotrophic receptor tyrosine kinase 2)
- PANX1 (pannexin 1)
- PKLR (pyruvate kinase L/R)
- PKP3 (plakophilin 3)
- PLXDC1 (plexin domain containing 1)
- POU3F2 (POU class 3 homeobox 2)
- PRDM2 (PR/SET domain 2)
- PRNP (prion protein (Kanno blood group))
- PSMA2 (proteasome 20S subunit alpha 2)
- RASGRF1 (Ras protein specific guanine nucleotide releasing factor 1)
- RBPMS (RNA binding protein, mRNA processing factor)
- RER1 (retention in endoplasmic reticulum sorting receptor 1)
- RFX1 (regulatory factor X1)
- SHTN1 (shootin 1)
- SLC29A1 (solute carrier family 29 member 1 (Augustine blood group))
- SMC1A (structural maintenance of chromosomes 1A)
- SNX11 (sorting nexin 11)
- SOS2 (SOS Ras/Rho guanine nucleotide exchange factor 2)
- TBC1D1 (TBC1 domain family member 1)
- TCF12 (transcription factor 12)
- TRPM3 (transient receptor potential cation channel subfamily M member 3)
- ZNF10 (zinc finger protein 10)

Down-regulated or lower (153):
RPL39L, USP7, CALM3, CIAO3, APRT, CNPY2, ALDH4A1, FIS1, RAB27A, CDC25A, C1orf21, ASPH, BARX2, POP4, ADGRB3, ALAS1, CAMK4, SCP2, BNIP3L, UBE3B, SPP1, CNOT4, CALR, CALM1, DCTN1,
FAM222B, HBB, DKFZP547G183, SMYD3, SCAND1, DPYS, PSMC6, CRK, ERBB2, EVX1, GFPT1, HAO2, HFE, CD27, DIAPH1, PRKACA, CYP2A6, CASP3, DOCK5, CYFIP2, AJAP1, DNAJC1, DPYD, BMP1, CENPC,
DCAF11, NOP14-AS1, BCAT2, STAMBP, MTFR1, ACTR5, CDKN2D, KYAT3, ATP6V1D, NRIP1, STAT5B, DDR1, ZNF862, TGFBR2, CASP7, VCL, ECPAS, HNF4A, ARAP3, LINC00574, CIB2, RTL10, PIGB, EPOR, BCAP29,
CDK2, BDH1, KIAA0319L, FOXO1, COL16A1, DOCK9, CLCA2, HNRNPL, CACNA1I, GABPB1-IT1, EML3, CACYBP, CLTB, SRC, ABCF3, FBXO11, CYP1A1, DHRS2, CPNE6, CRHR2, NAXD, GAPDH, PUF60, BATF, HAVCR1,
CDS1, RETREG2, CD7, CLTCL1, DNAJC9, EPX, IPO9, ARHGAP28, ESPL1, CENPN, ADAMTS7, TRIB1, RAI14, CCNT2, KIFBP, PCMT1, COL10A1, ADI1, GUK1, LINC03124, NGRN, IKBKB, CEND1, HAUS6, HTR2C,
ZNF79, ASAH1, EMC9, KCND2, NET1, YME1L1, PTK2, CHRNA4, BLCAP, DTNA, CRYBB1, ADORA3, SKP1, ATP6V1A, ANKRD13C-DT, IDH2, AKT1, BID, BCLAF1, TMA16, CD4, ADGRE3, STX4, GNB5, COL11A2,
CA12, CCHCR1, ARHGAP33
